GSE128730 3 V 6 NERATINIB HUMAN
Homo sapiens, Enrichr library RummaGEO DrugPerturbations 2025

Study: GSE128730
Set type: genes differentially expressed after treatment with a drug or compound
Resource: https://rummageo.com/

Up-regulated or higher (1354):
NCOA7, ARHGAP40, STEAP4, PAPLN, DDB2, RGS9BP, SETDB1, HMOX1, SERINC5, C1QTNF3, TTC34, SMARCD3, KDM5D, ZMYND15, MKX, PLCD1, BACE1, NCOA3, KIF21B, ANKRD10, TBC1D5, KCTD7, SLC16A13, SMOC2, TMEM200C,
CHAD, PHYKPL, PGBD5, TRAFD1, MTA3, BICRAL, BRD8, MIA3, IGBP1, MXRA8, HTATIP2, ATP6V1G2, DGLUCY, BEND6, BCAS3, ABCC5, PHF11, PKP4, UTRN, GLYAT, NUDT2, ARHGEF37, DNMT3L, GOLGB1, ZNF436,
CYTH3, NCOR1, ALDH3A2, USP40, ERBB3, PRCP, CACNG4, RCAN1, ICOSLG, ARL10, PDPR, OR2D2, DMGDH, ACSS1, FAT2, TRIM4, NEO1, ZNF429, POMT1, PBX1, NECTIN4, KIF13A, TLN2, ANKLE2, GBP5,
EFEMP1, KLF3, CAMK2D, PIP5KL1, ZNF32, TOP6BL, ASS1, VSIR, HGSNAT, MTMR4, FTH1, FRMPD2, SLFN5, UQCC1, LRRC8D, NICN1, IRF1, AGPAT4, RARB, DNASE2, AGO4, FZR1, FAN1, NIBAN1, DAZAP2,
CGB7, RNASE4, DAPK2, DOCK1, TPPP2, ANGPT4, ANXA4, BUD31, UBA7, LMO4, SPG11, HDAC5, DNMT3A, NCOA1, ANTXR1, CDC42BPA, FNDC4, LOC102724560, STX17, KMT2E, ADI1, WDR17, ERC1, MBNL2, PPCS,
GPRASP1, ADA, DOCK11, ASB8, AASS, HECW1, ERMAP, DENND10, SLC66A3, CBY1, CCS, LRRC51, NALCN, FAM228B, ORMDL3, PLBD1, GMPR2, BTN3A2, SSPN, UGT1A6, CARS1, GYG2, LRRC28, HERPUD2, PIGV,
IGSF3, SPTAN1, ALDH6A1, SH3RF2, H6PD, PEDS1, MPV17, PHF21A, TMEM116, PRDM4, RPH3A, SLC2A11, RUFY1, FLVCR2, C2orf42, CSGALNACT1, DIS3L, CYP20A1, ITGBL1, TTC39B, STRADB, DNAH5, LARS1, GRHL2, PAPPA2,
MRPS14, HIF1AN, DHX32, TSLIG1, RNF19B, TRIM38, SMG6, RIMBP2, NTPCR, SCN9A, KAT6B, AP3S2, KLHL12, BTN3A3, SLC16A8, POPDC3, GPBP1L1, C21orf140, QTMAN, TM6SF1, NAGK, NFKBIA, XKR7, RASAL2, MYCBPAP,
PGCKA1, NLRP2, ZNF471, TMEM42, ARHGAP42, ADAM12, VPS26C, MAP1B, PKIG, ARHGEF3, ADAP2, MTSS1, CLIC3, IL15, DOK7, CEMIP, LDAF1, SYCE2, MEAK7, GSDMB, TCEA3, AP4S1, IFT122, DISP1, AARS1,
SETD4, WWC1, CSAD, PHYH, TRIM69, P2RX6, TRAPPC6A, EXOC6B, CHP2, ZNF439, PRUNE1, TAB3, ADCY4, ZRANB3, WNT5A, SRI, CAPN12, TAPBPL, MIMS2, RBP1, NXPE3, CHMP2A, VIPAS39, RASA4, ZNF385B,
ZNF14, PRSS16, CYP4F11, OAS1, CA5B, NCSTN, ADAMTS15, SLC41A2, CAMKK2, ANKRD33B, LEPROT, PRKG2, PNPLA7, CCDC191, GADD45B, PALLD, MX2, ELOF1, LYRM9, OS9, BMERB1, RBCK1, SMAD1, UBQLNL, GARS1,
CORO6, BAMBI, NDRG3, HIPK2, CALCOCO1, SLC7A11, ATOH8, PID1, TSPOAP1, SNRPN, MCCC1, AGA, BMAL1, GALNT5, ROBO1, BTN3A1, GPX8, CLDN11, SYT12, EPOR, GLT8D2, C5orf63, BBS2, GAL3ST4, TOM1,
CCDC159, TTC17, BOLL, LYPD5, PCTP, CARD8, ABLIM3, SLC25A27, KIAA0232, TMCO4, SLC35E2B, MYO1B, ZNF425, ALAD, RAB5B, BACH2, BEND7, PARP9, MACROH2A2, ZNF789, ADTRP, PRDM11, TMEM185A, MYOF, OSBPL1A,
TRIM52, ABHD4, ULBP1, DHFR2, NLRP12, KRT81, TMPRSS4, HDDC2, MRAS, TRIM56, CBLN3, MTUS1, XNDC1N, BEST1, ALPK1, FAAH2, EPRS1, LRRN1, KLF7, CCDC149, DLX4, TMEM139, KCNIP2, ID1, FBXL20,
PDZK1IP1, PSG8, GBP1, MYO15B, SYNE1, HIBADH, ZNF618, CYP4F3, STARD5, PDE6G, CDK5RAP3, SAP30L, GPCPD1, ZBED3, TLCD2, RAB11FIP4, ALDH2, RAB3D, CNTRL, LYST, EEF1A1, ERP29, PROSER1, SLC6A11, TJP3,
ATF3, PIGC, ATXN7L3B, GBP2, SLC29A3, ZNF516, ERCC5, RNF135, TMEM52B, GBP6, MMAB, HBP1, WDR25, RASL11B, ATRN, CEP112, SPECC1, S1PR3, PRMT2, RNF185, CD37, DTX3, ID2, CEBPA, RETSAT,
VLDLR, EPB41, ABCA12, VSIG2, ATF6B, DNAJB2, PLEKHG6, CLSTN2, MXRA5, KIAA0040, CTSH, GSDME, KCNA7, RNF175, ECM2, MAMDC2, PYROXD2, MPPE1, FSTL3, DNAH10, FAT4, SLC7A1, EDIL3, GABARAP, CCBE1,
RNF141, SLC3A2, UBE2L6, ELAPOR2, PIEZO2, PIGZ, ECHDC3, NIPSNAP3B, CKAP4, KHK, INCA1, AIG1, SFTPA2, HMGCL, METAP1D, TRIM17, TMEM254, CLCNKA, HMSD, MRTFB, MKRN1, CCDC40, PLPP1, GLIPR2, OVOL1,
SAT2, ZNF34, IRF2, NEURL3, TRIM62, DDX19B, TNFRSF9, SLC36A1, MOCOS, YARS1, WDSUB1, ID3, ACTR3C, ADGRA2, NMRK1, FGFR2, ZNF763, RNF207, IRF6, ZNF846, TPM1, HCAR1, SPATA20, APOL3, RAB42,
PCMTD2, PDLIM1, ENPP6, KCNJ5, KIDINS220, ID4, TLR6, C1RL, FBXO2, ZFP90, FOXI1, HDAC11, MUC4, TYSND1, ANKRA2, ARSD, ZFYVE9, TMEM267, SHISAL1, NOD1, SLC1A5, COG4, KIAA0319, LGALS3, TBCK,
DOP1B, TSPAN11, TRIM6-TRIM34, TRIML2, HABP4, SPATA32, TEAD2, ALOX5AP, TMPRSS13, DGAT2, MORN4, SMC1B, NBPF1, RND2, SERPINB7, GSR, NIT2, ABO, GSTK1, MTMR10, ZNF445, SEMA6C, RNF213, CDYL, CKMT1B,
ARHGEF6, RHOBTB3, CAMKK1, TCIM, CDH13, GRHL3, OPRL1, ST8SIA1, ANXA9, ACAD10, ARPIN-AP3S2, RHBDD1, IGFN1, ADCY9, MTMR3, RNF103-CHMP3, DSCAM, DKK3, FTL, KLHDC2, GAB2, CYB5D2, APBB2, ASTN1, CHAC1,
CASK, ZFYVE26, TRIO, ZKSCAN2, AHCYL1, KDM4A, CHST15, ZNF362, CCDC92, IL20RB, KREMEN1, MAF, SETD5, DAND5, CPE, RABL2A, CHMP4B, ATP2B4, OPTN, TP53INP1, RNF10, ZNF160, RCSD1, SRGAP2, CYB561D1,
SLC24A1, ESR1, SERGEF, RIMS3, GEMIN8, TNKS, CPAMD8, YPEL4, CPEB2, CELSR2, ABCB6, PROC, POU6F1, PPP1R21, F11R, MINDY1, CFAP70, HOMER2, TTC23, CEBPG, SHMT2, PLXNC1, TYRP1, MAP2K6, S100PBP,
GATA6, GFI1B, LRRC75B, FZD7, PABIR3, PPP2R2B, GCLM, PLD2, DCST2, MRNIP, NEFL, THBS3, ING4, AKR1B1, SUMF1, MARS1, GRB10, LMOD1, PCCA, KAZN, ZKSCAN4, TMTC1, SLC25A23, ZNF18, NTF4,
UPF3A, ARID5B, LARP6, LPIN1, FAM171B, WNT4, DTX3L, PTPRK, ZNF189, HMGN3, FBN1, FOXL2NB, STAT5A, C1D, YJEFN3, MTHFD2, SLC7A5, BCL2L2, ANKRD24, TGIF1, MID2, CD1D, BLVRB, IGF1R, ATP6V1E2,
VPS39, GCC1, NSD1, ZC3H6, ZNF251, C20orf204, ZNF93, PIK3C2B, HOXC9, TATDN3, RFX5, PYCR1, H3C7, MMP7, NAV2, EXOC4, ACAA2, MANBA, PLA2G4C, PSG4, CELSR1, FBXO25, PRR14L, FECH, GLB1,
SLC6A9, EFNA5, KLHDC9, C7orf57, HCAR2, SLC2A12, SHISA4, CYP1B1, IDH1, ANXA8L1, RBM5, CLEC4E, FAM220A, RNF152, RSRP1, PLCE1, KALRN, HRK, HEATR6, TNNT3, PBXIP1, SLC9A8, CGB2, TRIM22, YPEL1,
ALDH7A1, GAS1, CCNY, OLR1, SGPL1, ZCCHC8, KCNS1, ZFP62, IRF5, SPACA6, FBLN7, SH3PXD2B, ASB13, ZNF532, INPP5J, SEPTIN4, IGF2R, SMIM29, LURAP1L, FAM246C, PLEKHM3, CLU, B4GALT1, NEURL1B, CLDN9,
MPG, NEK9, HOMEZ, FILIP1L, TP63, ELF3, CYP1A1, TFAP2A, FRMD6, PDK4, ACADSB, ZNF337, GPR35, ZMIZ1, TSPYL4, SAXO4, NREP, USP28, SH3GL3, ZNF740, ABCC3, CYP2C8, TSC22D3, DCAF6, CNKSR3,
EDEM2, ZEB2, GLUL, WEE1, ACSS2, SRPX, ZNF577, CRISPLD1, IRAK4, OPCML, CALCOCO2, SEPTIN6, SERINC3, ETS2, TBC1D9, NRG4, ASNS, KCNMA1, ACSBG2, NHEJ1, SGPP2, RCAN2, TRIM29, DUSP16, ECHDC2,
MAP3K8, C1R, CRISPLD2, H4C15, DNAL4, ANO8, ACKR2, CGB5, TRIM37, ZC2HC1A, CSTPP1, SIRT5, P2RX4, BMF, DUOX2, REL, MPP7, FANCC, DZIP1L, TUBA1A, EPSTI1, PCK2, PPARA, WNT10A, SLC39A11,
CCDC195, ZNF418, RAP1GAP, KRIT1, STK32A, SMAD9, RNF146, TNIP3, SLC11A2, MPP3, FLRT2, NNMT, TSHZ2, SBF2, MAGED2, MPZL1, AIFM3, CCDC146, MUC16, TNFSF10, INHBE, HSD17B14, PPM1H, CLYBL, PLAAT4,
SRXN1, KRT5, TIGD6, FANK1, STON1, CXXC5, SGCE, MLLT10, AFAP1L2, GDNF, SESN2, PGPEP1, ZFYVE1, DCAF8, CCDC80, MED13L, DNAJC15, ACCS, FBXW4, CD55, CCDC136, NEK11, GSE1, RBL2, TPRG1L,
WDR11, HEMK2, APOL6, CD8A, DDIT3, ARHGAP35, HEXA, NRG1, IRF9, MFSD6, BTG2, ITGB6, CUX1, AAMDC, ACSF2, IGFBP3, UGT1A1, FGGY, ABAT, SPIRE1, PRXL2C, MX1, RARRES1, CFAP263, PXK,
NLRP4, STAG3, HEMK1, DUOX1, AOPEP, C2orf68, HINFP, ZNF844, ARL6IP5, DSC3, EHHADH, FAM114A1, EXOC3L4, PER3, JDP2, GABARAPL1, ARHGAP21, DLG1, CRTAC1, DSG3, ITGA2B, CNOT12, FGD3, NEDD4, NANOS2,
XBP1, NLGN4Y, ABCA10, KCTD15, MAN2B2, APLF, RIPK1, TSPAN32, CCNDBP1, RARRES2, PNPLA4, DCAF5, MGST3, VPS13D, HAPLN2, FGFBP1, PON3, TMEM37, BLTP1, PRKCA, PTPN13, S100A7, TNFAIP2, USP17L7, SLC9A9,
PLAAT3, ZNF514, TSPAN15, OGT, MARCO, OLFML2A, DCAF11, TRIM16, IFITM10, ERP27, IL17RE, PTCH1, PDGFRB, GOLGA2, DGKA, SURF1, SARS1, ALDH1L1, GANC, ENAH, INVS, CMKLR2, BTC, JARID2, EPHX2,
ST6GALNAC2, CGB8, JPH2, GRK3, PSPH, WDR31, BCL2L13, ZNF76, PRODH, TNFRSF1B, SPIDR, TMEM266, THSD7B, USP30, CCDC3, SNX30, CREB3L1, AKR1C1, FRK, SLC47A2, POTEI, FAM120AOS, CRIP3, GPT2, CBFA2T2,
PSAT1, CASP10, REEP6, RNF130, FBXW8, ASB16, MYLK, STAT2, SYNE4, RASGRF1, UNC5C, BLTP3A, ADM2, ATF4, TIMP4, FRAS1, LINGO2, ERICH5, TRIM66, PNKD, FCHSD2, MOB3C, ZSWIM7, SEL1L2, PLEC,
ALDH3B1, FBXO32, RNF144B, L3MBTL4, MSL3, NEFM, TUBB2B, SCTR, KRABD2, OSBPL6, ZNF512, RHAG, TNFRSF21, LHB, KIAA0319L, ANK2, IGFBP6, HEY1, TOX, KYNU, PSG5, COQ5, KLHL22, SERPINE2, SIAH2,
EPHX1, PRX, COL16A1, TMEM268, SAMD11, STX8, SNURF, NRCAM, TPD52L1, SLC35D2, WHRN, GRAMD2A, ERAP1, TTC21A, VANGL2, NEDD9, PAX6, SMAD7, RRAGB, KRT17, TTLL1, GSTM4, BDKRB2, MMP11, AJUBA,
GVQW3, VAT1, SIDT2, GBP4, PTGR1, XAF1, ZNF691, ADAM22, ITIH4, ASAH1, WASHC2C, AMFR, RASA4B, SH3D19, TMEM8B, SLC25A43, SLC6A2, WASHC3, UFC1, TTLL3, CUL9, ZNF114, SERPINB6, TCP10L, SORBS2,
TIAM2, PROCA1, IARS1, H1-2, MMP2, PLEKHA7, OVCH2, PPP1R3E, NTN4, MTHFD1L, COXFA4L3, R3HDM2, C4BPB, FAAP24, HAX1, ACTR10, ZNF839, ZBTB5, OTUD1, PCNX2, WARS1, CSTA, CCNL2, MYO9A, TXNRD3,
CADM1, PLA2R1, ZCWPW1, PRICKLE2, MTRF1, TMEM234, SNX29, HKDC1, MTCL3, ZNF621, PKDCC, PCDHB16, ZNF41, BEX2, ENTPD5, XPOT, SPMIP4, NUB1, UGT1A10, ZNF785, LYN, TENM3, KIF12, PSG2, NNT,
VAMP1, NQO2, ACD, THNSL2, JOSD1, DIO2, ACRBP, HTRA1, DUSP22, MDM4, COXFA4L2, ADGRF4, RARG, HADHB, GPRC5B, CXCL10, JAM2, ZNF564, EBF4, SPIN3, DNAJC6, SP140L, MAVS, SYTL1, SQSTM1,
NPM2, AKAP13, AP5B1, KCNS3, LRRC37B, MAPRE3, IFIT1, PLA2G6, ZNF548, ZNF608, BBS9, KHNYN, DACT1, H2AC11, ARL14EPL, ANOS1, FOXO3, MARF1, RETREG2, AHNAK2, OPN3, LRRC27, DNAH6, SYBU, SSTR2,
ENPEP, PPP2R2C, VPS8, ZNF836, MGST1, TMPRSS3, STK38, ST3GAL5, ATP9A, VPS41, RNPEP, PSG9, PRRT2, PIR, ABI1, SMIM19, SEC14L5, SLC22A5, PHGDH, DGKB, QNG1, GIGYF2, FYN, PRKCSH, COL4A4,
UNC50, OTOF, MBTPS1, CSF1, DCAF16, C5, CACNA1G, KRCC1, NINL, ZNF862, RSAD2, NQO1, SIRT3, DNAAF9, PRSS51, GNAO1, EVC, SCPEP1, DAPK1, LHFPL3, ABHD12, LYPD6B, CCDC102B, CLIP4, WIPI1,
ZNF773, DHRS7, RASD2, EXD2, RHBDL2, ZNF606, JHY, TRAPPC11, PHKB, DRAM1, DHRS3, PCLO, FHIP1A, PRAF2, TARS1, PCDHGB2, SLC50A1, SMAD6, ANKRD34B, OSGIN1, APOL1, FKBP9, TRIB3, LOXL4, CHORDC1,
CCDC154, KRT16, ECH1, IFI35, SLC27A6, MATN2, GLI1, JAK1, ALPP, RCOR3, ST6GAL1, ZNF600, GCLC, CPT1A, ATL1, MAP3K4, GNPAT, EFNA1, PRSS23, SEMA5A, NFE2L2, SLC1A4, UGT1A3, HLCS, IFIT2,
RAB32, ERV3-1, CEP126, MSRB2, PPM1E, PCBD2, TXNRD1, TMTC4, RABGAP1, NXPH4, AZIN2, SLC17A9, TM2D3, KCND2, FAM219B, HEG1, CGNL1, IAH1, IFI27L1, OR6C4, METAP2, TMPRSS2, HAUS4, CRACD, HIVEP1,
LAMC1, NXNL2, BPHL, NUDT16, CRHR2, LRP1B, ASAP3, NCOA2, RBFOX2, TSC1, DTD1, UNC5B, DLX3, DZANK1, CYP7B1, CNTNAP2, ETV7, SMARCA2, KANSL3, LIMS2, EPB41L1, GOLGA1, SMIM14, MXI1, ERLIN2,
PIK3IP1, PCDHA4, SEL1L3, TMT1A, TSPAN17, H2BC5, ALDH1L2, P3H2, NPIPB2, CATSPER4, HSF2BP, NGF, CTSL, SUDS3, TRIM25, SLC25A42, UGT1A4, ZNF528, SAMD9L, RMI2, TRANK1, PATL2, SNAI2, CYP27A1, C6orf89,
CES2, STPG3, ALX4, SPATA7

Down-regulated or lower (1539):
MCMBP, SINHCAF, ADAMTS9, MOCS2, MIMS1, PDAP1, DUSP4, CYB5D1, HES2, BID, IL1A, NCKAP5, MOK, PTPRE, DTL, MAP3K5, ADCY1, FLII, ZFP36, INO80C, CASP4, F2R, HSP90B1, ATP1B2, SPRR2D,
BIRC5, PYDC1, SAAL1, PKM, WDR33, ZNF511, MACC1, ST3GAL1, ANGPTL4, IRGM, ILF3, EGLN3, TCP1, FUT3, SLC2A3, MARCHF3, LDLR, SLC20A1, ZNF792, CFDP1, IQCJ-SCHIP1, TOX2, ARF6, SLC9A2, CELF1,
KCNN3, SNRPB2, NDUFS6, PUS1, ADM, WWTR1, SOX7, CEP72, TIMCC, MYH16, CDC123, IKZF3, IFNGR2, SRBD1, NUDCD1, NTSR1, ATAD3B, MAP2K3, TCERG1, HDGF, JPT2, UPRT, TSPAN5, AK4, PGAM5,
PYGL, ACTR1A, TBC1D1, GRK5, ILF2, LARP4B, MAPK8, TFDP1, ZFPM2, TENT4A, DNAJC17, SNRPA1, BSPRY, PER2, EIF4EBP2, CSTB, SYTL3, RMDN3, SAV1, TNFRSF11B, POLR1A, ELOC, SNX22, PNPLA1, ATP6V0B,
TRMT6, CDK2, APOBEC3C, NDRG1, SH3KBP1, DHX33, MRTO4, GREB1L, PSMC3, ASF1B, WRNIP1, PTHLH, SF3B3, FEN1, NUP155, PPM1F, HHAT, ENOPH1, RXFP4, NRROS, B3GALT5, SH3TC2, LAPTM5, HAUS8, WSB2,
DDX10, SSR3, YBX1, ALYREF, PFDN2, MOSMO, TUBGCP2, APIP, FLNB, PLEK2, SRSF9, HSD3B1, CMTM7, IER2, TMA7, CEMIP2, SHH, EML5, GINS4, DCBLD2, SPMIP8, CYB5R2, IGFBP7, FBL, SLC25A32,
RPE65, TP53RK, PLCXD2, CDC25A, PSMA2, CCT5, BNC2, VCP, USP48, RBM12, SNRPG, TMX2, AKAP8, RPIA, C1QBP, TXNDC5, KCNQ4, CXCL8, APLN, CRKL, NELFCD, BARX2, RASSF3, TSPAN8, CORO1C,
VCL, CCDC69, BRSK1, XPO5, PSMD11, MAP4K4, ADAM8, QSOX2, PADI2, PABPC4, GEMIN7, AK2, EPN2, CCT3, COPS8, CNIH3, ASAP2, TACC1, PHF5A, METTL1, PHLDA2, DCUN1D3, SH2B3, CLK3, TMEM156,
ALDH1B1, CYP27B1, KCTD11, VDAC1, ISOC1, DNMBP, GRAMD1B, ROBO4, NAP1L4, POLR3A, SBNO1, MRPL32, THBS2, LHX1, OR10Z1, STK24, SEC23B, EIF4A1, MYC, E2F8, FOXL1, PGF, POLR1G, SERTAD4, LYAR,
EIF1AD, PITRM1, TXNDC17, RPRD1B, PPL, CAPN2, ADAMTS6, NLRP3, RNASE7, ACOX2, NTRK2, BCL2A1, YWHAG, RGS2, KCNK2, ERCC3, NKX1-2, TMEM64, HSP90AB1, DDAH1, PES1, PLGRKT, ZNF704, ATP1A4, TOE1,
SEC23IP, NT5E, NR5A2, PSMC2, SLC25A25, MFSD2A, FSCN1, CA12, NR2F1, CXCL5, RTN4, EGLN1, GPRC5A, CYCS, CDC42EP1, MRGBP, PITPNC1, WDR4, GTF3C6, TGFBRAP1, IL1R2, DCLRE1B, MAFF, GEMIN6, KDELR2,
MCFD2, FHOD1, SF3A1, MRPL18, USB1, LAMB1, LETM1, ARHGAP31, HRNR, COLEC12, SGK1, GRM2, DLC1, MACF1, MGAT5, STIP1, ACER3, THSD4, UCHL3, GJB3, DRAXIN, METTL2B, GPR75, CYFIP1, ATAD3A,
DHX34, PTPRJ, FAM110C, RRM2, TEAD4, NFKBIZ, RIN2, LRRC55, NOL6, EFTUD2, HOXB2, MAP3K21, SERPINB1, SLC25A5, PTPN1, PHLPP1, GMPPB, LOC112694756, PPP3CC, PREX1, CYSRT1, SLCO4A1, RHOB, FAM13A, PDGFB,
AATF, IRAK2, RAI14, CLDN19, WT1, EIF2S1, LPCAT1, SAMD3, CR2, COX16, DUSP12, PDE1C, RAP1GAP2, HAS2, MCC, CCND3, SIPA1L1, CARD11, AIF1L, PRSS22, CASP14, PNO1, IVNS1ABP, UCK2, RTEL1,
UTS2B, NRP1, RFC5, GTPBP4, VIM, DKK1, TSC22D2, OTUB2, B4GALT5, VOPP1, DNAJC11, CYGB, LINGO3, IPO5, EHD4, CCRL2, SFXN1, ECE1, CCDC34, NIP7, TAC4, COQ8A, RNF145, SIPA1L3, PTGS1,
PSMB2, LONRF3, NTMT1, FAM81A, RIOK1, UGT8, PCDH10, SLC22A3, EXOSC2, CCT4, PRR15, ADGRF5, CCNE2, MED12L, SPC24, NEDD8, NPM1, FKBP1A, URB2, SPDEF, HNRNPK, SLC43A3, POU2F2, DPYSL2, XXYLT1,
LAMA1, F2RL1, DPF3, DCTPP1, ACP7, HIVEP3, ECD, APOBEC3F, RDH10, DUSP6, BMP4, EIF4G3, SLC25A13, UAP1, PGRMC1, PCGF1, HHIP, GNL3, TCOF1, IL23A, ISG20L2, ARPC2, HOXB8, ERN1, TMEM171,
GRID1, MOB3A, AIPL1, SUMO2, SCEL, SCG2, CLTC, GFPT2, NUP98, MLPH, NDUFAB1, STAMBPL1, ADAMTS1, PLA2G4A, ACOX3, SH3GL2, NUP153, MYO1E, ANKRD1, EIF4A3, MAFK, MLXIPL, GRPEL1, HMGB1, LPIN2,
TBC1D8, SLC9A7, PSMC5, PLA2G4D, DHX37, IL24, DDN, WDR75, ADAMTS3, WDR12, TOMM22, GLRX, CXCL2, ASB2, MCL1, TJP2, RDH11, MCM7, ANXA6, TNFRSF10A, SLC6A6, LEF1, CNKSR2, CDK5R1, ANXA10,
SEMA6A, ALKBH5, SHCBP1, CCND1, KCTD5, TGM2, EED, CCDC71L, JCAD, ABTB3, SYNJ2, ARF4, NF2, UBE2F, ERRFI1, HIF1A, MRPS30, MMP1, GTF3A, PADI1, NUP88, ARFGEF3, DPH2, EVI2B, SIRPB2,
CNST, SH3RF3, MRPL3, SEH1L, TNIP1, PLD6, MRPL39, CKB, AGTR1, SLIT2, PKP2, RTN4RL2, KIAA1958, NOG, HNRNPM, ZSWIM6, VAV3, CCN2, MCM10, EXOSC7, PADI3, CABLES1, TM4SF1, SRPRB, ATP8A2,
NGFR, PAEP, SRGAP1, WNK4, LRRFIP1, EMG1, MAP3K9, SS18L1, E2F3, NCAPD3, ANKEF1, STC1, THBD, MARCHF4, FAF2, PRNP, SENP3, SLC1A6, RELT, PDRG1, F3, NSUN2, GINS3, PLAU, CDC6,
GSTO1, IPPK, PTPRR, FRZB, CREB5, SNRNP40, OXCT1, ADAMTS18, RRP1B, NOP56, SPRY4, DONSON, FOXJ3, ETV4, CMBL, ICMT, PXDN, MANSC1, LRRC8C, FOSL2, CDCP1, CDPF1, LMTK2, MYCBP, IQGAP2,
PRICKLE1, GEMIN5, FDPS, ACOT6, KDSR, PWP1, SLC4A4, MGLL, STING1, STX6, TNNC1, E2F7, RASSF2, ATP5PB, GLTP, CUEDC1, TBX3, APOBEC3H, YWHAH, MCUB, NME1, HSPA6, S100A6, DDX24, SPRR1B,
CHIC2, SIX2, SEMA7A, UBE2C, GALP, CMIP, ATP13A2, RPL7L1, KISS1, CD59, PDIA4, MAIP1, AEN, CTPS1, PLS1, JPT1, CHSY3, HYAL4, CDCA7L, TMEM158, RAB3B, FKBP4, NOL9, PA2G4, RRP12,
IL33R, MLKL, GDF11, CDC42EP3, TRHDE, POLG2, MRPS17, UTP20, JUN, IGFBPL1, DLX6, WDCP, ZNF551, PLB1, RBBP8, GNL3L, NIBAN2, PHC2, RUVBL1, LDHA, ITPRID2, JMJD6, EIF4E2, LRRC26, SPRED1,
PIK3R3, BTG3, PTTG1IP, PWP2, GPR153, ARHGAP18, ZC3H18, SDHB, AK8, PSMC4, KRT8, TCF7L2, PRPS1L1, FAM234B, TFF2, FHL2, TAF5L, SH2D2A, CHST2, MICAL2, MTHFD2L, GABBR2, ADORA2B, BAG3, PSMD13,
NAMPT, XRCC6, ESM1, INSRR, TXLNG, SCML1, CDCA5, HPSE, NR2F2, CSRNP1, JAG1, ADAMTS12, SOX9, ZC3HAV1, NR1D1, ENC1, TMPRSS11D, MAPKAPK3, AFG2B, WDR5, RBM28, CREG2, TIMM10, CSF3, NCAPH,
MUC2, AGO2, MMP9, GOLT1A, XRCC5, HEPHL1, GSDMC, COA1, KCTD12, PDHX, HSPA8, SEMA3F, FAT3, YARS2, ACOD1, CNN2, KCTD14, SNU13, PLEKHG3, CLEC1B, CSF2, EFNB2, GALNT14, TMEM59L, P4HA1,
SYNDIG1, ANTXR2, ZNF143, ABHD12B, ITGA5, FRMD4A, SMURF2, ARHGEF28, CD200, SP8, ADSL, TSPAN1, KPNB1, FUT1, FLT1, PAICS, HSD17B2, ARRB2, C15orf62, MAP7, SCARF1, LAMA4, PTGER4, PAG1, PTPN3,
EFHD2, NBPF8, SLC25A4, ALAS1, SPRED2, OSBPL3, TRAP1, HSPE1, TFPI2, FZD5, PALM2AKAP2, SRMS, BCCIP, HHLA1, BZW1, LCE1E, ATIC, PRR9, HOXB4, HYPK, WBP11, DOT1L, BATF3, NUP93, NAV3,
GRWD1, PTX3, CLPTM1L, MAP2K1, CPA4, DHX9, MKNK2, SACK1A, FERMT1, PANK4, CACYBP, SMIM24, PTGS2, NPAS2, TMEM70, POLR1E, RP1L1, MARS2, FUBP1, CSMD3, CTSW, HJURP, TMEM63A, ECHS1, MIX23,
RRBP1, CRABP2, TGFB2, PEG10, CENPV, CD6, WDR43, MRM2, SDHAF3, SMTN, FOXA1, RRP7A, FXYD5, AKIRIN2, RPF2, MRPL36, KLF10, DUS2, SLFN11, TOX4, STARD7, HMGA2, PFN1, EPOP, EMP1,
EOMES, LAMC2, POP7, CD83, JAZF1, LCE3A, APLP2, DNAJA4, CDC45, GMPS, AKAP12, UBE3C, PTDSS1, TXNIP, MXRA7, TUBB, LPAR1, SNX25, NBPF10, TFF1, PROCR, NKRF, PGM1, MRPS6, MYBBP1A,
MYO10, PTMA, RPF1, TEX10, CLPB, S100A2, SPRR2A, SERBP1, RFT1, TXK, SDC4, U2AF2, POGLUT2, PGAM4, PTPN12, MAK16, PIK3CG, XTBD1, SPRED3, SNX9, NT5DC3, SDF2L1, TNFRSF8, EIF5A2, IPO4,
TOP1, PSTPIP1, REXO2, RARA, OSMR, IRS1, COL13A1, PLA2G7, RIBC2, MORF4L2, CCT7, PTBP1, SLC25A21, CTNNB1, RIPK2, CALB1, ZNF622, HMGA1, CD44, BRI3BP, SPHK1, ZIC5, RHOF, NUP205, STAU1,
ARHGAP22, CAMK2B, GLRX5, CIB1, ACTN1, FOS, TNFSF8, SCD, ETV5, PUM3, POU4F1, EPHA2, C8orf33, TCAF2, GJA1, CAMK2N1, SRPX2, PHF13, CENPW, CSNK2A3, PRG2, RAC2, ARHGEF2, SERTAD2, TNS4,
PAX8, UBE2L3, ANO7, LPL, SFXN4, MCAM, DNTTIP1, DNPEP, PDE9A, SNORC, ABCF2-H2BK1, PLCD4, FGF1, CCNE1, TOB1, KRT18, FMNL1, CCT2, TIMP1, PCBP1, TRIP13, ANP32A, KIFC3, FKBP11, KIAA1755,
LOX, PSMD2, TMCC3, YTHDF1, EVI5, PEAR1, LAS1L, PDE12, DMAP1, BMP2, SPTY2D1, PTGER2, GJB5, SLC25A19, RBMS2, MAPK13, SLBP, CRY1, PTK2, CAP1, FOXJ1, PPA1, HADH, RAP1B, DYNLL1,
FMN1, AHSA1, VEGFA, KIAA1549L, PTPRS, POLR2F, NFE2L3, HPCAL1, PRDM1, TAGLN3, JPH1, UTP3, APOBEC3G, RPUSD4, ADAM19, CDK11B, MRPS15, ABTB2, PHF10, PHETA1, PUS3, YBX3, DNAJC5, SAFB, KDM3A,
PLIN2, PPIB, EIF2B5, TEX2, TMEM51, IMP4, BATF2, SULT1C4, ACACA, DDX39A, TMC7, PFAS, MYEOV, NODAL, RRP36, SUPV3L1, CPNE5, COL8A1, DAZAP1, STYK1, USP7, IL36R, EIF2B2, BCAR3, GNL2,
EIF4G1, LRRC75A, SLC4A9, PRMT5, TFAP2C, WDR20, CAMK1G, CNTNAP3C, MPP4, VRK1, TIMP3, GNG4, PLAC8, FBXO5, GEMIN4, DLL4, TFCP2L1, GPATCH4, COASY, HNRNPAB, STX2, MYH9, TNFAIP3, DESI2, LTBP3,
FOXD1, ANKZF1, TUFM, FOXC1, CHAC2, PPY, MMP8, MMP10, TCN1, CSNK2A2, PRR5L, CPA2, SLC1A1, RNF122, RSL1D1, BAIAP2L1, XIRP2, UBE2J2, NOM1, ZFR, SERPINB8, LIF, EGR1, ENO1, ICAM1,
PDGFA, CD274, CHMP7, PTS, CNTNAP3, CGAS, CFAP20, RASA3, EVA1A, FUCA1, DOK7, PRDM8, SLC2A1, ATG16L1, OPA3, GOT2, PFKFB4, RANBP1, PDE2A, PRKCH, SASH1, ORC6, ALDH18A1, UTP25, MILR1,
SHISA2, MRPL47, GSPT1, CLINT1, NTNG2, GPHN, ITGB1BP1, TMEM200A, GNG11, PIK3AP1, TRMT2B, CDC42EP2, CD9, PTPRM, ELL2, SLC35F2, OSBPL10, DAW1, IL18R1, STS, NAF1, NUFIP1, HBEGF, EPB41L3, PLK3,
ACOT11, PDLIM5, SNX5, C11orf98, SEC24A, TPM3, CCT8, BNIP3, TOR1AIP1, NAT10, UBASH3B, GFRA2, KLF6, RAPGEF5, KHDRBS1, RUNDC1, AFDN, SEMA6B, DEPDC7, HMOX2, MRPL58, FABP5, COL4A2, WNT7A, STMN3,
MAPRE1, HSPH1, TEX30, DOCK5, SCGB3A2, NUDC, HOOK2, POLR2A, NIPAL1, S100A3, ETS1, RABGEF1, SETBP1, ELOVL6, SULF2, YRDC, UBE2I, PGK1, SYNGAP1, SFRP1, GART, FOSL1, CFLAR, PPP3CA, SEMA3A,
ARHGEF26, TAF4B, MYBL2, POLR1B, SAMD4A, NUDT5, SEMA4D, SOBP, ERVV-2, C2CD2L, PCDHB11, WDR77, CYP11A1, AMOTL1, RRAGD, FABP3, GTF3C4, ZNRF3, EIF5AL1, EXTL3, GLIPR1, OVOL2, NPC2, C5AR2, CEACAM1,
DCTN6, TNFRSF10B, NUP42, TBPL1, SLC25A17, RGMB, SIGLEC15, TSPAN14, KRT15, PMPCA, MCOLN2, ILKAP, FXR2, EREG, CA10, DOCK9, RAPGEF4, SETD3, CKLF-CMTM1, ATP1B3, NOP14, CNN3, NUAK1, CTTN, BICD2,
DYNLT4, KCNJ15, IL6, POLR3D, EBNA1BP2, AFAP1, ISM1, CSTF2, NUDT19, SERPIND1, TBC1D4, UGDH, CALM1, RRS1, TLE4, SH2D1B, CFTR, PIK3R4, PRC1, RNF182, CACNA2D4, FAM162A, CFAP45, ELOA, TOP3A,
FOXA2, RAB8A, CDK8, RHPN2, UBQLN1, SPRY2, PCCB, LIMA1, POLE3, LRCH1, ULBP2, XDH, CCT6A, LETM2, MAPKBP1, DHCR24, GPR4, PINX1, G0S2, KLHL18, FMNL3, POMGNT1, IGFBP1, HSPA4, C8orf58,
EEF2K, PDP2, NOP58, NGEF, RNF8, TINAGL1, RGCC, BOP1, CHSY1, SPRY1, RORA, UBE2N, CTDP1, SEMA6D, TGFBR3, COPS6, RRP9, TOMM5, HSPD1, TAF5, DHX15, TLR4, ELAVL1, EHD1, TMA16,
FNBP1, IGFBP4, MACROH2A1, SLC45A3, LGALS8, LRRN4, DDX55, SLC37A2, DIAPH1, EDAR, CDK17, PRPF4, RAPGEF3, SPATA13, WDR36, RAB3A, ETV1, STK10, ASAP1, KPNA4, NME1-NME2, TXNL4A, SYNE3, CMTM3, CRLF1,
DAB2, CA9, NOP16, SEC14L1, PCDH7, PPIL1, EHD3, KCNH8, ATP2A2, FLRT3, RFPL4A, BMS1, RAN, CMC2, BCL2L1, DNAJB11, TIMM21, ANKRD18A, STOM, MAPK1IP1L, BCAN, CTSC, WNT16, HDAC1, ESAM,
GPR3, KAT6A, NHSL1, SYDE1, SRGN, NOLC1, IL1RAP, VDAC3, SCML2, KDR, STEAP1B, LAMB3, ITPKB, HEXIM1, FARSB, USP36, POLR3F, CORO2B, ITGA2, NEDD4L, AREG, THBS1, PDPK1, CEP85, PSTPIP2,
RAPH1, FAM9B, SCFD2, TRIB1, ADNP2, FOSB, CLSPN, TIMM50, TYMS, GPAT3, ARL4C, ABL2, IL11, HAS3, SCNN1A, ANKRD22, MAOA, ACLY, PLAT, NCEH1, PELI1, FAM216A, CLDN1, SAMHD1, IRS2,
SACS, IL1RAPL2, FDFT1, GNPDA1, IMPDH2, HHEX, BTBD19, GNG5, TWNK, SLC24A4, CHST6, RIDA, IL1B, SLC39A14, CCDC198, ACSL5, RPL36AL, PPP5C, CRYM, EZR, NKD2, SERPINA9, DNMT1, SLC16A3, CXCL1,
ASB1, CSRP1, CREB3L2, PLAUR, CNOT11, MRPS23, ST8SIA4, VIPR1, CERK, TIMM23, MPRIP, SERPINB2, STC2, ACOT7, RPN1, BRD9, DFFA, UBE2E3, HCCS, EEPD1, VASP, NOC2L, PDE4B, ZNF697, TRIB2,
PHLDA1, ZFP36L1, KCNK1, FRMD5, IL1RN, TNFRSF10D, MAP3K7CL, EPHX4, ANAPC7, MYH15, PIP5K1A, NT5DC2, UBE2T, DBNDD2, EXOSC6, RNF149, TNIK, MIER2, KANK1, DEGS1, TASOR2, METTL2A, GCHFR, LRRC59, FBXO39,
IFFO2, DENND2A, GPX3, H3-3B, HSPA5, AEBP1, RCL1, USP2, MSN, EIF3B, DUSP5, IER5, ENTR1, MRPL16, PARD6B, COL4A1, SLC15A1, CCDC86, VPS37B, PODXL, PTPRB, BZW2, NETO2, POLR3E, PLXNA4,
BYSL, PNMA2, TNFSF15, OTULINL, PSME3, CORO1A, ZP4, MCTP2, POLR2H, ANO1, ZFP36L2, GDI2, SRSF6, TGFBR2, ABHD10, DARS2, PCDHGC3, INAVA, GMNN, ITGB5, PPFIA4, PPM1G, PRSS12, PTPRN2, ERH,
HARS1, ZBED2, RBM15, NKAIN1, SLC29A1, ACOT9, CCL20, DOCK4, UTP4, TMEM106C, IZUMO4, URB1, CDK14, B3GNT3
